Set: Pimitespib_NCI-H2122
Species: Homo sapiens
Database: Harmonizome dataset Tahoe Therapeutics Tahoe 100M Perturbation Atlas
Description: Pimitespib perturbation in NCI-H2122 cell line (Tahoe Therapeutics)
Set type: drug perturbation
Association: gene-drug perturbation associations by differential expression of gene following drug perturbation
Measurement: gene expression by RNA-seq

Increased expression (100):
HSP90AA1, IFIH1, RSAD2, MAP4K4, DSCAM, EGFR, B2M, EIF1, ZC3HAV1, STK17A, TXNRD1, EXT1, ACSL3, FNDC3A, PPP1R15A, KMT2C, SPAG9, FAT1, RIGI, OASL, NALF1, TENM1, SLC2A13, SMYD3, PTPRD,
BTG1, RNF149, PMAIP1, NR3C1, UBE3C, B4GALT5, GRB10, ZNFX1, WWOX, IFIT2, DDX60, TRIO, IFIT1, CYP1B1, KANSL1, ZNF292, CREBBP, RPS19, PPFIBP1, WSB1, AKT3, ASAP1, CXCL8, RTN4, XPR1,
GNPDA1, HS6ST3, KTN1, DIP2B, FHIT, NOP58, PCBP3, IMMP2L, MDM2, SAMD9, PLAU, VCL, LAMC1, APP, SLC38A1, HLA-A, NBAS, ISG15, PRKDC, CDC27, ADAR, TNIP1, DIAPH2, H3-3B, NRG1,
EPS8, PAPOLA, FRMD5, PHC3, TANC1, LRPPRC, NEDD1, TANC2, TBL1XR1, MARCHF6, FOXP1, ITGA2, GMDS, MYO1E, CDCP1, UBN2, CUL3, HLA-B, FGF13, HSPH1, MIB1, TFPI, CTBP2, RPLP2, TAS2R14

Decreased expression (100):
FN1 GAPDH KRT17 ANXA2 PABPC1 GBE1 ATOSA LOC112694756 HSP90B1 SEMA3C EZR NDRG1 JMJD1C STAU1 PITPNC1 VMP1 FNDC3B VIM FTH1 MUC16 POTEF AKAP13 SETD5 MAML2 ACTG1
NEDD4L BAIAP2L1 TMSB10 ATP2C2 PDIA3 ANKRD17 CSNK1A1 UBR5 ITGB1 ASH1L ERN1 ZSWIM6 UBA6 RPS8 RNF19A PKM ARRDC3 KMT2E ELL2 IGF2 MBD5 RICTOR NCOA3 MCL1 ABL2
DST NAP1L1 ITCH ZMYND8 SYNGAP1 BZW1 NPEPPS ARF1 IGFBP3 CBFA2T2 MBNL1 S100A9 USP53 BRWD3 DGKD TSC22D2 SEC24A ERRFI1 FNIP1 INTS6 CDH13 ZBTB20 NPAS2 DIAPH1 MYL12B
NCOA2 APLP2 EIF3E RAB2A CALU C1GALT1 ZNF609 HECTD4 MAP7 SOS2 WAC SMAD3 GFPT1 NAV2 HNRNPC ITGB4 HMGCS1 KDM2A UBE2H GPR107 GNB1 LMO7 MYH9 STK4 FAM13B
